# GSE165334 3 V 1 DABRAFENIB HUMAN

Organism: Homo sapiens
Source: Enrichr library RummaGEO DrugPerturbations 2025
Set type: genes differentially expressed after treatment with a drug or compound
Resource: https://rummageo.com/

Up-regulated or higher (308):
FOXC1, NEDD9, FLRT3, SLITRK6, IFT81, FMN1, COL25A1, DNAJB4, NRBP2, LPCAT2, HLA-DQB2, TBX2, FZR1, SSUH2, DUSP10, SPAG9, LITAF, TUBA1A, ECM1, ZBTB7A, TRIM9, ZNF608, SPPL2A, SASH1, CTTNBP2,
PRAME, MAN1A2, ACAN, SRXN1, ABCA5, TRPA1, SHTN1, MYO5A, ZKSCAN1, BEST1, MAP7D2, PMP2, FGF23, BCL6, ZEB2, CPM, MAGI1, INPP4B, STXBP6, VEGFA, CDK11A, TRIM63, PRPSAP1, PIEZO2, KIT,
RHOXF2, CCDC14, GPM6B, DCT, TAX1BP1, ARMC9, MEGF9, NDN, COL16A1, ANKRD28, SOX6, NRP2, POTEE, SEPTIN4, TANC2, RC3H1, ARRDC3, ASNS, ADD3, PI15, CD109, CCDC144A, METAP2, TSC22D1, PRELP,
CA8, CA12, SCRG1, CXXC1, GOLGA8B, ZBTB20, MGP, CIRBP, CD59, ANK3, ZCCHC9, CKAP4, KLF9, WDR91, TMTC2, MARS1, IRS2, HLA-DQA1, NFATC2, IRF4, BAALC, COL9A3, SNAI2, KMT2C, PAG1,
SGCD, RNF14, DDX17, DAAM2, CECR2, ADSS1, PTEN, GOLGB1, PDK4, VSIG10L, RNF213, PXMP2, XYLT1, STARD13, SRL, SLC5A3, BAZ2B, VEZF1, ATXN1, SUPT20HL2, NCKAP5, MGAM, SLC1A4, DST, SORBS2,
EPB41L3, GPRC5B, HLA-DRB3, POLK, TIMP3, ZFP57, TMEM223, DYNLL2, ACSS3, ARHGEF11, HLA-DRA, PDZRN3, SEMA3C, TUBB2A, HLA-A, GDNF, CERT1, GOLGA8A, SVIL, ROCK2, PPIG, WARS1, CRYAB, PDE1C, HEY1,
TYRO3, FLG, SIPA1L2, THBS1, SFT2D3, TFAP2B, HELZ, GULP1, NRCAM, NQO1, COL11A2, CLIP1, DYNC2I1, BAMBI, C1orf174, SERPINB6, SHC4, CBX4, BIN3, GDF11, ID4, TBC1D7, CHL1, COL19A1, MEF2C,
SYNM, H3-3B, ADCY1, TNS3, HMGCR, ANXA2, SSH1, FLT1, PHACTR1, IL1RAP, KNOP1, TUBB2B, SLC23A1, PDE4DIP, ABHD2, ITGB8, CALD1, LSR, GPCPD1, KIF3A, HLA-DPA1, BTG1, SOX4, PTPRZ1, LYST,
TFAP2A, ZNF827, GSE1, SPARC, JUN, SLC26A2, ZBTB10, DPPA4, CDH19, SOX10, TSPAN33, HMG20B, CAPN3, GAS7, PPFIBP1, JARID2, PLP1, MBNL2, IFFO1, ARHGAP5, NES, GNG2, ATP5F1A, GPR155, FNDC3B,
COL5A2, RCAN1, TGFB2, KMT2E, S100B, TRIB2, LSAMP, MEIS2, SESN3, PMEPA1, ERBB3, ZC3H13, PYGB, SFTPA2, RGPD2, AHR, ARL4C, KDM5A, OFD1, CSF2RA, IRF2BPL, SLC25A36, MDM2, NREP, TENT5A,
MEF2A, GPNMB, POLR1D, HLA-DRB1, DNMT3A, FN1, COPA, FAM78B, TMEM47, USP48, RBM5, ERN1, PPP1R12B, HERC2, WSB1, ZNF503, SORCS1, KIF13A, PLXDC1, AARS1, MAPK1, FCRLA, FGD4, SECISBP2L, TMEM140,
SPPL2B, TANC1, NCALD, TNRC6A, NFE2L2, CCN3, SERPINE2, GASK1B, PCSK6, TNIK, CADM1, NME7, ARL4D, RBM28, TRIM2, TMED4, CCNL2, IL6R, POLG2, SLC38A1, POLR2J3, NEK1, RASSF4, MAF, CCPG1,
SESN2, KCNE4, CPB1, ARHGAP31, VMP1, TBC1D16, SP8, SLC7A11

Down-regulated or lower (620):
ACO1 ACTN1 ACTN4 ACTR2 ADAMTS12 ADAMTS6 ADAMTS9 ADAMTSL1 ADD2 AHCY AIG1 AK4 AKT2 ALCAM ALDH2 ALPK2 AMIGO2 ANKRD1 ANLN ANP32B ANXA6 AP2B1 AP2M1 AP3S1 APLP2
APPL1 AREG ARHGAP18 ARHGAP22 ARHGAP29 ARPC2 ASPM ATAD2 ATG12 ATP11C ATP5F1E ATP5MG ATP5MJ ATXN10 AURKA AXL B4GALT5 BASP1 BCAT1 BCCIP BCL9L BDNF BEX5 BMP4 BNIP3
BRIX1 BTN3A3 BUB1 BUB3 C11orf98 CACNA2D1 CACNG8 CACUL1 CALM1 CALM2 CALM3 CAMLG CAP1 CAPN7 CASP4 CAV1 CAVIN2 CBX3 CCDC102B CCDC148 CCDC169-SOHLH2 CCDC6 CCDC80 CCDC88A CCN2
CCNB1 CCND1 CCNI CCT2 CCT3 CCT4 CCT5 CCT8 CD274 CD46 CD81 CDCA2 CDCA7L CDCA8 CDH13 CDK1 CDK6 CELF2 CENATAC CENPE CENPF CEP55 CETN3 CHID1 CHML
CHMP2B CHMP5 CHORDC1 CHRDL1 CIMIP2A CKAP2 CKAP2L CKAP5 CLMP CLNS1A CLU CMBL CMIP CMSS1 CMTM6 CMTM7 CNKSR3 COASY COL13A1 COPB1 COX16 COX20 COX6C COX7C CRIM1
CSE1L CT45A10 CTBP2 CTNNAL1 CTSZ DCBLD2 DDX1 DDX56 DDX60 DEK DEPDC1 DFFA DHFR DIAPH1 DIAPH3 DKC1 DLC1 DLGAP5 DMAC1 DNAJC5 DND1 DNPEP DPEP2 DTL DTNA
DUSP6 DYNC1H1 DYRK3 ECPAS ECT2 EFNB2 EGFR EGR1 EI24 EIF1AX EIF2AK2 EIF3C EIF3L EIF5AL1 ELL2 ELP2 ENO1 EPRS1 EPS8L2 ERBIN ERC2 EXT1 FAM120A FAU FGFR1
FHL2 FJX1 FKBP14 FKBP3 FLNB FOSL1 FOXA2 FOXP1 FRA10AC1 FST FSTL1 FTL FXR1 GALNT6 GAPDH GDA GHITM GKAP1 GMPS GNAI2 GOLGA2 GOLGA4 GPRC5A GRID1 GRPEL1
H2AZ2 H3-3B HAPLN1 HAUS6 HBEGF HDGF HEATR1 HELLS HERC5 HES7 HIF1A HIGD1A HJURP HMGB1 HMGB2 HMGCS1 HMGN2 HMGN5 HMMR HNRNPA1 HNRNPA2B1 HNRNPC HNRNPD HNRNPDL HNRNPK
HNRNPM HNRNPR HNRNPU HS3ST3A1 HSBP1 HSP90AA1 HSP90AB1 HSP90B1 HSPA5 HSPD1 IDS IFI44L IFIT2 IFIT3 IGFBP4 IGFBP7 IGFN1 IKBIP IL7R ILF3 INHBA INSYN2B IPO7 IPO9 IQGAP1
ISL1 ITGA1 ITGA6 ITGB1 ITGB5 KARS1 KCNK1 KDSR KHDRBS1 KIAA1143 KIF11 KIF14 KIF15 KIF20A KIF20B KIF4A KMT2A KPNB1 KRT18 KTN1 LAMA5 LAPTM4B LBR LDHA LDHB
LDLR LDOC1 LEPROT LGALS1 LGALS8 LIMA1 LIMCH1 LIN28B LMAN1 LMO7 LOC100288966 LOXL2 LRRC75A LRRFIP1 LSM3 LYAR MACF1 MAGEA10 MAN2A1 MAP3K21 MAP7D3 MARCHF6 MAST4 MBNL1 MCFD2
MCM4 MCTS1 METAP2 MGLL MIB1 MIS18BP1 MKI67 MMP12 MRPL13 MT2A MTAP MUC15 MYADM MYL12B MYOF NACA NALF1 NAMPT NAP1L1 NAP1L4 NASP NAV1 NCAM1 NCAM2 NCAPG
NCBP2 NDC80 NDUFAF2 NDUFAF3 NDUFS6 NEDD4L NEK2 NETO1 NEXN NFATC4 NMNAT2 NMT2 NOC3L NOLC1 NPM1 NR2F2 NSA2 NSD2 NT5E NUCKS1 NUF2 NUSAP1 NUTF2 OLA1 ONECUT2
OR51B5 OR51B6 OR51I2 PA2G4 PABPC1 PAICS PAIP1 PAWR PCLAF PCSK5 PDCD4 PDIA6 PDLIM5 PERP PFDN4 PGK1 PHLDA2 PIMREG PKIA PLAAT3 PLCB4 PLEKHA5 PLIN2 PLOD2 PLPP6
PLS3 PMAIP1 PNISR POLR2E POLR2L POMP POTEF POU4F1 PPIA PPM1G PPP1R9A PPP2R5E PPP3CA PRC1 PRELID3B PRICKLE3 PRKCI PRMT1 PRR11 PRXL2A PSIP1 PSMA7 PSMC1 PSMD2 PTBP3
PTGES3 PTGFR PTGS2 PTMA PTPN14 PTPRD PTPRF PUM3 PVR PXDN QSOX1 RAB33B RAB3B RAD50 RAI1 RAI14 RAN RASSF8 RBBP8 RBM3 RBMX REEP5 RGS4 RICTOR RIGI
RIN1 RMND5B RNASE1 RNF138 RO60 RPF2 RPL10A RPL11 RPL12 RPL13A RPL14 RPL15 RPL17-C18orf32 RPL18A RPL21 RPL22 RPL22L1 RPL23A RPL27A RPL28 RPL32 RPL34 RPL35A RPL36 RPL36A
RPL37 RPL39 RPL39L RPL41 RPL5 RPL6 RPL7 RPL8 RPL9 RPLP0 RPLP1 RPLP2 RPS11 RPS14 RPS16 RPS18 RPS19 RPS2 RPS20 RPS21 RPS23 RPS24 RPS25 RPS26 RPS27
RPS27A RPS27L RPS28 RPS29 RPS3 RPS6 RPS8 RPSA2 RRM1 RRM2 RSAD2 RSL24D1 RTN4 RUMY2 RUNX1T1 RYR2 SAE1 SATB1 SDAD1 SEPTIN11 SERBP1 SERPINB8 SERPINE1 SET SF3B3
SGMS2 SGO2 SH3GLB2 SLC17A9 SLC1A3 SLC20A1 SLC25A37 SLC30A3 SLC38A1 SLC4A7 SLCO1B3 SLIRP SLITRK4 SLTM SMARCA4 SMARCC1 SMC1A SMC3 SMC4 SNAPC1 SNAPC3 SNRPD2 SNRPE SNRPG SNU13
SNX6 SOD2 SOX11 SRGN SRP72 SRSF3 SRSF7 SSBP1 SSR3 STC1 STC2 STMN1 SUB1 SUCLG2 SUMO2 SUPT16H SYNCRIP TAF1D TARS1 TBCA TCF7L2 TCP1 TENM3 TES TFPI2
TGM2 TLE4 TM4SF1 TM9SF3 TMA16 TMA7 TMEM123 TMEM18 TMEM233 TMPRSS15 TNFRSF10A TOMM20 TOMM5 TOP1 TOP2A TPD52 TPGS2 TPI1 TPM3 TPM4 TPR TPX2 TRAPPC4 TRHDE TRIM14
TRIM44 TRIM59 TRIO TRIP13 TRMT112 TSEN34 TSPAN5 TUBA1C TUBB TXN2 TXNDC17 TXNIP TXNL4A UAP1 UBA2 UBA52 UBE2D2 UBE2E1 UBE2R2 UBE2S UCHL5 UGCG UQCRB VCAN VCL
VDAC1 VIM VPS13A VPS72 VRK1 WASF2 XRCC5 YBX1 YBX3 YIF1B YIPF2 YWHAB YWHAE YWHAZ ZC3H15 ZCRB1 ZDHHC2 ZEB1 ZNG1E ZWILCH

Study: GSE165334
